Organism: Homo sapiens
Source: Harmonizome dataset Carcinogenome Chemical Perturbation Carcinogenicity Signatures
Set type: small molecule perturbation
Association: gene-small molecule perturbation associations by differential expression of gene following small molecule perturbation
Measurement: gene expression by L1000 assay

Increased expression (34):
KDM5D, ST3GAL5, CNRIP1, EIF1AY, DDX3Y, ADRB2, WIF1, ACAA1, TBPL1, USP9Y, PDLIM1, HBA1, ZFY, RPS6KA1, LGMN, BAAT, DENND2D, MKNK1, CRELD2, NCK1, YTHDF1, UTY, MT1G, TIMP3, RIPPLY2-CYB5R4,
BAG1, CASP7, GPN3, MT1E, QDPR, CADM1, MT1H, POLE3, GPR171

Decreased expression (35):
- HSPA8 (heat shock protein family A (Hsp70) member 8)
- SLC35F2 (solute carrier family 35 member F2)
- C2CD5 (C2 calcium dependent domain containing 5)
- TARBP1 (tRNA guanosine 2 -O-methyltransferase TARBP1)
- NUP85 (nucleoporin 85)
- ITFG1 (integrin alpha FG-GAP repeat containing 1)
- CLTB (clathrin light chain B)
- MRPS7 (mitochondrial ribosomal protein S7)
- MRPL58 (mitochondrial ribosomal protein L58)
- UBA1 (ubiquitin like modifier activating enzyme 1)
- PUDP (pseudouridine 5'-phosphatase)
- NAT9 (N-acetyltransferase 9)
- KDM5C (lysine demethylase 5C)
- ATP11B (ATPase phospholipid transporting 11B (putative))
- GRB2 (growth factor receptor bound protein 2)
- KCTD2 (potassium channel tetramerization domain containing 2)
- SMC1A (structural maintenance of chromosomes 1A)
- SUMO4 (small ubiquitin like modifier 4)
- KDM6A (lysine demethylase 6A)
- TSPAN3 (tetraspanin 3)
- ZRSR2 (zinc finger CCCH-type, RNA binding motif and serine/arginine rich 2)
- LLGL2 (LLGL scribble cell polarity complex component 2)
- TMEM94 (transmembrane protein 94)
- NT5DC2 (5'-nucleotidase domain containing 2)
- LPGAT1 (lysophosphatidylglycerol acyltransferase 1)
- CDR2L (cerebellar degeneration related protein 2 like)
- GTF2IRD1 (GTF2I repeat domain containing 1)
- JPT1 (Jupiter microtubule associated homolog 1)
- GGA3 (golgi associated, gamma adaptin ear containing, ARF binding protein 3)
- CASKIN2 (CASK interacting protein 2)
- KEAP1 (kelch like ECH associated protein 1)
- VIL1 (villin 1)
- EIF2S3 (eukaryotic translation initiation factor 2 subunit gamma)
- GRM4 (glutamate metabotropic receptor 4)
- TLK2 (tousled like kinase 2)

Gene set: CRCGN015_MCF10A.TP53.M_24H:O15
catechol 10.99 um perturbation at 24 h in MCF10A.TP53.M (Carcinogenome)
